Gene list: BRD-K33272502_DG-041_SW480_6.0_h_40.0_um
Species: Homo sapiens
Database: Harmonizome dataset LINCS L1000 CMAP Signatures of Differentially Expressed Genes for Small Molecules
Set type: small molecule perturbation
Association: gene-small molecule associations by differential expression of gene following small molecule perturbation
Measurement: gene expression by L1000 assay

Increased expression (84):
- AMOTL2 (angiomotin like 2)
- ANXA1 (annexin A1)
- ANXA3 (annexin A3)
- ASNS (asparagine synthetase (glutamine-hydrolyzing))
- ATF3 (activating transcription factor 3)
- BAG3 (BAG cochaperone 3)
- BHLHE40 (basic helix-loop-helix family member e40)
- BHLHE41 (basic helix-loop-helix family member e41)
- BTG2 (BTG anti-proliferation factor 2)
- CCN1 (cellular communication network factor 1)
- CCN2 (cellular communication network factor 2)
- CCNL1 (cyclin L1)
- CD24 (CD24 molecule)
- CDKN1B (cyclin dependent kinase inhibitor 1B)
- CHAC1 (ChaC glutathione specific gamma-glutamylcyclotransferase 1)
- CHI3L1 (chitinase 3 like 1)
- CLIC4 (CLIC family member 4)
- COL1A2 (collagen type I alpha 2 chain)
- CSRP1 (cysteine and glycine rich protein 1)
- CYCS (cytochrome c, somatic)
- DDIT3 (DNA damage inducible transcript 3)
- DDIT4 (DNA damage inducible transcript 4)
- DNAJA1 (DnaJ heat shock protein family (Hsp40) member A1)
- DNAJB1 (DnaJ heat shock protein family (Hsp40) member B1)
- DUSP1 (dual specificity phosphatase 1)
- DUSP2 (dual specificity phosphatase 2)
- DUSP5 (dual specificity phosphatase 5)
- EGR1 (early growth response 1)
- EGR2 (early growth response 2)
- EGR3 (early growth response 3)
- EIF1 (eukaryotic translation initiation factor 1)
- EIF4A1 (eukaryotic translation initiation factor 4A1)
- EIF5 (eukaryotic translation initiation factor 5)
- EMP1 (epithelial membrane protein 1)
- FOLR1 (folate receptor alpha)
- FOS (Fos proto-oncogene, AP-1 transcription factor subunit)
- FOSB (FosB proto-oncogene, AP-1 transcription factor subunit)
- GADD45A (growth arrest and DNA damage inducible alpha)
- GULP1 (GULP PTB domain containing engulfment adaptor 1)
- HERPUD1 (homocysteine inducible ER protein with ubiquitin like domain 1)
- HMGA1 (high mobility group AT-hook 1)
- HMGCS1 (3-hydroxy-3-methylglutaryl-CoA synthase 1)
- HSPA1A (heat shock protein family A (Hsp70) member 1A)
- HSPA5 (heat shock protein family A (Hsp70) member 5)
- HSPA6 (heat shock protein family A (Hsp70) member 6)
- IER2 (immediate early response 2)
- IGFBP7 (insulin like growth factor binding protein 7)
- INSIG1 (insulin induced gene 1)
- JUN (Jun proto-oncogene, AP-1 transcription factor subunit)
- JUNB (JunB proto-oncogene, AP-1 transcription factor subunit)
- JUND (JunD proto-oncogene, AP-1 transcription factor subunit)
- KHDRBS3 (KH RNA binding domain containing, signal transduction associated 3)
- KLF6 (KLF transcription factor 6)
- LDLR (low density lipoprotein receptor)
- LOC100505650
- MAFF (MAF bZIP transcription factor F)
- MAP7 (microtubule associated protein 7)
- MCL1 (MCL1 apoptosis regulator, BCL2 family member)
- NFIL3 (nuclear factor, interleukin 3 regulated)
- NFKBIA (NFKB inhibitor alpha)
- NNMT (nicotinamide N-methyltransferase)
- NR4A1 (nuclear receptor subfamily 4 group A member 1)
- NR4A2 (nuclear receptor subfamily 4 group A member 2)
- NR4A3 (nuclear receptor subfamily 4 group A member 3)
- NTRK2 (neurotrophic receptor tyrosine kinase 2)
- P4HTM (prolyl 4-hydroxylase, transmembrane)
- PER1 (period circadian regulator 1)
- PPP1R15A (protein phosphatase 1 regulatory subunit 15A)
- RCAN1 (regulator of calcineurin 1)
- RFNG (RFNG O-fucosylpeptide 3-beta-N-acetylglucosaminyltransferase)
- SGK1 (serum/glucocorticoid regulated kinase 1)
- SLC38A2 (solute carrier family 38 member 2)
- SMNDC1 (survival motor neuron domain containing 1)
- SPARC (secreted protein acidic and cysteine rich)
- SPRY2 (sprouty RTK signaling antagonist 2)
- SRSF6 (serine and arginine rich splicing factor 6)
- SYBU (syntabulin)
- TCEAL9 (transcription elongation factor A like 9)
- TIPARP (TCDD inducible poly(ADP-ribose) polymerase)
- TNC (tenascin C)
- TRIB3 (tribbles pseudokinase 3)
- TRIM2 (tripartite motif containing 2)
- ZFAND5 (zinc finger AN1-type containing 5)
- ZFP36 (ZFP36 zinc finger CCCH-type)

Decreased expression (58):
- 1060P11.3
- ACSL5 (acyl-CoA synthetase long chain family member 5)
- ADI1 (acireductone dioxygenase 1)
- AGR2 (anterior gradient 2, protein disulphide isomerase family member)
- AKAP7 (A-kinase anchoring protein 7)
- AKR1B10 (aldo-keto reductase family 1 member B10)
- AKR1C3 (aldo-keto reductase family 1 member C3)
- BST2 (bone marrow stromal cell antigen 2)
- CCL5 (C-C motif chemokine ligand 5)
- CD36 (CD36 molecule (CD36 blood group))
- CD93 (CD93 molecule)
- CDA (cytidine deaminase)
- COL5A1 (collagen type V alpha 1 chain)
- CTSH (cathepsin H)
- CX3CR1 (C-X3-C motif chemokine receptor 1)
- DES (desmin)
- DNAJC12 (DnaJ heat shock protein family (Hsp40) member C12)
- EDNRA (endothelin receptor type A)
- ESR1 (estrogen receptor 1)
- FLRT2 (fibronectin leucine rich transmembrane protein 2)
- GARRE1 (granule associated Rac and RHOG effector 1)
- GPX2 (glutathione peroxidase 2)
- HPGD (15-hydroxyprostaglandin dehydrogenase)
- HSD17B2 (hydroxysteroid 17-beta dehydrogenase 2)
- IGF1 (insulin like growth factor 1)
- IGFBP4 (insulin like growth factor binding protein 4)
- IRS1 (insulin receptor substrate 1)
- ISLR (immunoglobulin superfamily containing leucine rich repeat)
- ITGB1BP1 (integrin subunit beta 1 binding protein 1)
- ITM2A (integral membrane protein 2A)
- KANK2 (KN motif and ankyrin repeat domains 2)
- KDELR2 (KDEL endoplasmic reticulum protein retention receptor 2)
- LAMA2 (laminin subunit alpha 2)
- LAMB1 (laminin subunit beta 1)
- LAMP5 (lysosome associated membrane protein 5)
- LY86 (lymphocyte antigen 86)
- MAP1B (microtubule associated protein 1B)
- MICAL2 (microtubule associated monooxygenase, calponin and LIM domain containing 2)
- NELL2 (neural EGFL like 2)
- NR2F1 (nuclear receptor subfamily 2 group F member 1)
- NR2F2 (nuclear receptor subfamily 2 group F member 2)
- OLFM1 (olfactomedin 1)
- PDLIM1 (PDZ and LIM domain 1)
- PEG3 (paternally expressed 3)
- PIP (prolactin induced protein)
- PLAAT4 (phospholipase A and acyltransferase 4)
- PLXNC1 (plexin C1)
- PROM1 (prominin 1)
- PSPH (phosphoserine phosphatase)
- RABAC1 (Rab acceptor 1)
- RBP1 (retinol binding protein 1)
- RFC2 (replication factor C subunit 2)
- RNF144A (ring finger protein 144A)
- RPA3 (replication protein A3)
- SEPTIN6 (septin 6)
- SERPINE2 (serpin family E member 2)
- SKP1 (S-phase kinase associated protein 1)
- XPNPEP1 (X-prolyl aminopeptidase 1)
